Organism: Rattus norvegicus
Source: Enrichr library TG GATES 2020
Set type: genes differentially expressed in rat or human cells and tissues after a compound
Resource: https://toxico.nibiohn.go.jp/english/

Genes (242):
Pptc7, Tfap4, Pum1, Ip6k2, Nifk, Oaf, Lmo7, Mtss1, Proser2, Ppcs, Onecut1, Ubtd2, R3hdm2, Vps37b, Arhgap32, Rgs16, Zfas1, Macir, Slc41a2, Prcd, Txnrd1, Hnrnph1, Atp1b1, Vgll4, Wdr3,
Hnf4a, Rtp3, Fkbp5, Mybl1, Bcar3, Ulk1, Apol9a, Simc1, Tsr1, Bhlhe40, Klf3, Acer2, ZFP740, Srxn1, Card10, Pus3, Nfkbiz, Usp10, Wdr43, Klf2, Uri1, Lpin1, Noa1, Gas5, Slc16a10,
Gtpbp4, Mab21l3, Trib3, Riox1, Ube2q2, Irf2bp2, Heatr1, Zfand2a, Sec24b, Fbxo30, Ugt2b34l1, Wdr75, TIC1, Cxcl12, Frmd6, Adipor2, Eif4g3, Bcl2l11, Gnl3, LOC100912041, Cyp4a8, ZNF436, Xrn1, Zfp385b, Timm8a1,
Ccnd1, Rapgef5, Tgfa, Rnf4, Srek1ip1, Phlda3, Entpd5, Parp16, Zfp568, Clock, Tom1l2, Polr1e, Trak2, Nop58, Hmgcr, Nolc1, Hmox1, Eif2ak1, Mt2, Txlng, Nupr1, Gclm, Wwc3, Mbnl2, Tmcc1,
Prtg, Ptpn21, Ppp1r13b, Fnip1, Prpf4b, Kti12, Eif2b3, Edc3, Akr7a3, Slc25a25, Urb1, Mat2a, Mid1ip1, Khdc4, Myc, Psat1, Lysmd2, Socs2, Gar1, Fam89a, Zdhhc7, Cebpb, Mtf1, Parp4, Heg1,
Dusp1, Maff, Cib2, Rps24, Rnf138, Dhx36, Got1, Nr1d2, H6pd, Procr, Sdc4, Ccdc77, Enc1, Polr1f, Edem1, Zfyve1, Wasl, Pprc1, Ppat, Ier3, Cipc, Tex10, Micu2, Zrsr2-ps1, Nim1k,
Cdc42ep4, Nol8, Mdm2, COX20B, Bnip3, Cavin2, Dnajb9, Tmem62, Arid4b, Rnmt, Nup153, Stbd1, Gtf2h1, Rbm48, Tnrc6a, St6galnac4, Cep76, P2ry2, Bbs2, Tnfaip8l1, Apex1, Otud4, Zfp639, Rnf152, Trmt61a,
Mafg, Gnai3, Cited2, Slc3a1, Bco1, Zbtb39, Cobll1, Cdca7, Actn4, Taf1d, Itpr1, Rrs1, Rmp24, Tsku, AMD2, Slc1a4, Eri2, Zfp622, Xpo1, Egr1, Mga, Rad17, Eif1a, Nav2, Taf4b,
Nfe2l2, Arih1, Nedd9, Itpr2, Raf1, LOC100909675, Arl4a, Ndc1, Nop56, Pla2g12a, Nip7, Por, Polg2, Slfn5, Bmal1, Bag4, Map2k6, Ddx21, Ciapin1, Ccdc6, Mex3c, Nrg1, Sash1, Htatip2, Unkl,
Slc25a33, Nr1d1, LOC102549726, Utp25, Trim32, Gtf3c4, Insr, Otud6b, Mafk, LOC120102855, Vcpip1, Spring1, Polr1b, Klhl21, Slc25a32, Zfand5, Cdk8

Set: 3hr cephalothin
